AA-38-TT50_10uM
Homo sapiens, Harmonizome dataset NIBR DRUG-seq U2OS MoA Box Gene Expression Profiles

Dose=10uM, Anandamide, K(V)4.3 Channel Blocker;TRPV1 (Vanilloid VR1 Receptor) Agonists;Cannabinoid CB1 Agonists targeting CNR1, CNR2, TRPV1, GPR55 (Novartis, 5281969)

Link: https://pubchem.ncbi.nlm.nih.gov/compound/5281969
Set type: drug perturbation
Association: gene-drug perturbation associations by differential expression of gene following drug perturbation
Measurement: gene expression by RNA-seq

Increased expression (1):
TIMM8B
